CPC013 HEPG2 6H-BRD-K89784888-10.0
Homo sapiens, Enrichr library LINCS L1000 Chem Pert

Set type: genes differentially expressed after treatment with a drug or compound
Resource: https://clue.io/

Up-regulated or higher (57):
ACTN4, ADRA1A, AHNAK, AK2, ALG6, ANKRD36BP2, APEH, ARHGAP35, ARMC9, ASB4, ASCC3, ASMT, B4GALT1, BAZ2A, BID, BLNK, BLOC1S1, BTC, CASP10, CAT, CD1B, CDK10, CHD3, CLN5, CNNM3,
COCH, CTRB2, DCTN5, DDX17, DDX19A, DOCK9, DSP, ECEL1, ELK4, ERAP1, ESS2, FAM13B, FAM234B, FBLN2, GATA3, GYG2, GYPA, HCG4, HESX1, IFNA2, IL16, INSIG1, ITGA2B, LOC100499177, MBNL1,
NUDT21, OTOF, PTK2B, SLC25A4, STMN1, VIPAS39, ZXDB

Down-regulated or lower (51):
ABCG1, ACAA1, ALDH1A3, ARHGAP33, ARHGAP35, ASPH, ASS1, CAPN10, CCNB1, CHAC1, DDR1, DKFZP434A062, DNASE1L2, DTX2, EN1, ETS1, G6PC2, GALR2, GMNN, GRIN1, HNRNPA3, IGFBP1, IL12A, IL13RA1, IL22RA1,
ITGAE, KIF18B, KLHL20, KLHL26, LILRB3, LOXL1, MYCBP2, NPAS2, NPEPL1, NQO2, NR4A3, OR10J1, PCLAF, PKLR, PLXNA1, PRX, REEP4, RPA1, RPL18, RREB1, TAF6, TCF12, TMEM109, TMEM8B, WASHC4,
ZZEF1
